Gene list: hepatitis C DOID-1883 human GSE20948 sample 597
Species: Homo sapiens
Database: Enrichr library Disease Perturbations from GEO
Study: GSE20948
Set type: genes differentially expressed in disease samples or models against controls
Resource: http://www.ncbi.nlm.nih.gov/geo/

Up-regulated or higher (301):
A1CF, AADAC, AARS1, ABCB1, ABCE1, ACSL3, ADAR, AFP, AGT, AHR, AHSA1, AK4, AKR1B10, AKR1C1, ALDH1A1, ALDH3A2, ALDOA, ANG, ANP32A, ANXA1, AP2M1, APEX1, APOB, ARHGAP18, ARPC2,
ASF1A, ASGR2, ATIC, ATP1B1, ATP5F1B, ATP6V0B, ATP6V0D1, ATP6V1A, ATP6V1E1, B3GNT1, BRMS1, BSG, BZW1, BZW2, C19orf48P, C1QBP, C5, CA2, CANX, CCDC51, CCDC86, CCL20, CCT3, CDC20, CDK4,
CEBPA, CERS2, CFH, CFHR1, CFI, CHCHD2, CHKA, CIAO2A, CLU, CNBP, CNPY2, CPB2, CTSA, CXCL5, CYP1A1, DANCR, DCAF6, DDB1, DDOST, DDX21, DHCR24, DKK1, DNAJA1, DNAJA3, DNAJB11,
DPYSL2, DUSP5, DUSP6, DUSP9, EEF1B2, EEF1G, EIF3CL, EIF3E, EIF3I, EIF4A1, EIF4A2, EIF4G1, ENO1, ENOPH1, ERP29, FAM162A, FBL, FEN1, FGA, FGB, FGFR3, FGG, FLRT3, FOXA3, FSAF1,
FTH1, FTH1P5, FTL, FUCA2, GABARAP, GANAB, GAPDH, GAS2L3, GDI2, GEMIN5, GET1, GGCT, GLG1, GLO1, GLUD1, GLUL, GOT1, GOT2, GPI, GPX2, GRPEL1, GSTA1, GSTO1, GTF3A, H2BC12,
H2BC12L, HACD3, HMGB1, HMGN2, HMGN3, HSP90AA1, HSP90AB1, HSP90B1, HSPA1A, HSPA1B, HSPA5, HSPA8, HSPD1, HSPH1, IARS2, ID1, IDH1, ILF2, IMP3, INPP1, IRF2BP2, ITIH2, ITM2B, KARS1, KDELR2,
KLF5, KPNA2, LAMB1, LAMTOR1, LINC00261, LRRC47, LYAR, LYZ, MAL2, MALAT1, MAN1A1, MARCKS, MARCKSL1, MCM2, MET, MGST1, MIR1244-3, MLEC, MMD, MORF4L2, MPHOSPH10, MRPL3, MT-ND2, MTUS1, MYC,
NARS1, NDRG1, NDUFS2, NET1, NEU1, NFKBIZ, NHERF1, NHP2, NME1, NME1-NME2, NME7, NOB1, NONO, NOP56, NOP58, NPM1, NQO1, NT5C3A, NTS, NUCLEOLIN, OAZ1, ODC1, P4HB, PABPC1, PARK7,
PARP1, PCNA, PEBP1, PEG10, PFKM, PGAM1, PGD, PHB2, PKDCC, PKM, POLE3, POLR2E, PPA1, PPIA, PPIB, PPT1, PRDX4, PRDX6, PRR13, PSAP, PSAT1, PSMB3, PSMB5, PTDSS1, PTP4A1,
RAB1B, RACK1, RAN, RBM47, REEP6, RGS2, RPF2, RPL13A, RPL13AP6, RPL19, RPL29, RPL3, RPL5, RPL6, RPL7A, RPL8, RPLP0, RPLP0P6, RPN2, RPS5, RPS6KA3, RPSA, RRM2, RRS1, SAT1,
SCGN, SEPHS2, SERBP1, SETP4, SHISA5, SKP2, SLC18B1, SLC19A3, SLC25A5, SLC43A1, SLC7A2, SMIM20, SNHG1, SNHG15, SNHG16, SNRPB, SOD1, SRM, SSR2, STARD7, STEAP1, STOM, SUPT16H, TALDO1, TENT5A,
TF, TFRC, TGFBR2, THRB, TM4SF1, TM9SF2, TMEM109, TMEM138, TMEM14A, TMX2, TNFRSF11B, TOMM40, TOMM5, TPT1, TRMT5, TSPAN13, TSPAN8, TUBA1B, TUBA1C, TUBB, TXNDC12, UBE2S, VAT1, WDR12, XBP1,
YBX1

Down-regulated or lower (299):
ABLIM1, ACOT9, ACOX3, ACTB, ACTG1, ACTN4, ACTR3, ACVR1, ADM, AJUBA, AMOTL2, ANXA3, AOPEP, AP1M2, ARHGEF18, ARL6IP1, ARPC5, ATL3, ATP5MF, ATP5MG, ATP5MK, BAMBI, BHLHE40, BIRC2, BLOC1S2,
BMP2, CAPN2, CARD10, CCN1, CCN2, CDKN2B, CDV3, CFL1, CHMP4B, CLDN1, CLTB, CNN1, CNN2, CNN3, COL5A2, COX6A1, COX6B1, COX6C, COX7A2, COX7C, COX8A, COXFA4, CSRP1, CSRP2, CTSE,
CXCL8, CXXC5, DBI, DSP, DSTN, DUSP1, DYNLT1, EDF1, EDN1, EIF5, EMP3, ENAH, ENC1, EPPK1, ERRFI1, ETS2, F3, FABP5, FAM171A1, FAM177A1, FAU, FDFT1, FERMT2, FHL2, FILIP1L,
FLNB, FN1, FSTL3, FURIN, FZD5, GADD45A, GADD45B, GJA1, GLIPR1, GLRX, GNA13, GNB1, GNG5, GPX4, GRB10, GSDME, H3P6, H4C3, HEG1, HIF1A, HMGCS1, HSPA2, HSPB8, IDI1, IER3,
IFNGR2, IFT25, IL18, IL32, ILK, INAVA, ITGAV, JADE1, JAK1, JUN, JUNB, JUND, KLF10, KRT18, LAMA5, LARP6, LIN28B, LINC00623, LINC01138, LMCD1, LOC100505584, LOC100505937, LOC100507507, LOC654342, LOXL4,
LRRC42, LRRC8A, MAP1LC3B, MAP7D1, MAPRE1, MICAL2, MIR21, MRFAP1, MSANTD3, MSMO1, MT-CO1, MT-ND3, MT1E, MT1F, MT1H, MT1HL1, MT1X, MT2A, MTTP, MYADM, MYH9, MYL12B, MYL6, NAA20, NBPF14,
NCF2, NDUFA12, NDUFB3, NDUFB4, NDUFS5, NES, NFKBIA, NINJ1, NOP10, NPPB, NR2F6, NUAK1, NUAK2, NXN, P3H2, PALLD, PALM2AKAP2, PDGFC, PDLIM1, PEDS1, PFKFB3, PGM2L1, PHLDB2, PIEZO1, PLK2,
PLS3, PNMA1, PNRC2, PPP2CB, PRAG1, PROM1, PSMD2, PTBP3, PTGER4, RAB32, RAB5A, RAI14, RAP1B, RBMS1, RFK, RGPD5, RGPD8, RHOB, RHOD, RHOU, RND1, RND3, RPL11, RPL21, RPL23,
RPL23A, RPL24, RPL27, RPL28, RPL30, RPL31, RPL32, RPL35, RPL35A, RPL36A, RPL36AL, RPL37A, RPL39, RPLP1, RPLP2, RPS13, RPS15, RPS15A, RPS16, RPS17, RPS18, RPS19, RPS20, RPS21, RPS23,
RPS24, RPS25, RPS26, RPS27, RPS28, RRAS2, RTN4, S100P, SDC4, SEC61G, SEM1, SERPINE1, SERTAD2, SGK1, SIPA1L2, SLC39A14, SLC7A1, SLC7A5, SLC7A6, SMAD7, SMAP1, SNHG6, SNRPD2, SNRPF, SNRPG,
SOX4, SPINK1, SRP14, STBD1, TAGLN, TAGLN2, TAX1BP3, TBPL1, TCAF1, TCIM, TES, TGFBI, THBS1, TMA7, TMBIM1, TMEM258, TMSB10, TMSB4X, TNFAIP1, TNFAIP3, TNFAIP8, TNFRSF12A, TNFRSF21, TNS3, TOP6BL,
TP53BP2, TPM1, TPST1, TRAM1, TRIB1, TUBA1A, TUBB6, TUFT1, TXNDC5, UACA, UBA52, UBC, UBD, UBL3, UGP2, UQCRH, VCL, VIM, VTN, WDR1, YWHAQ, ZCCHC24, ZFAND2A, ZYX
